Organism: Homo sapiens
Source: Enrichr library Sciplex Drug Perturbation Signatures 2025
Set type: genes differentially expressed after treatment with a drug or compound
Resource: https://jaspar.elixir.no/

Up-regulated or higher (498):
AAK1, ABCC4, ABHD12, ABI1, ABI2, ABL1, ACBD3, ACIN1, ACLY, ADAM10, ADAMTS14, ADAR, ADGRB3, AFF1, AGO3, AKAP9, AKR1A1, ALDH1A2, ALKBH8, AMBRA1, AMPD3, ANAPC1, ANKIB1, ANKS1A, ANXA7,
ARF1, ARHGAP17, ARHGAP21, ARHGEF12, ARID1B, ARID3A, ARID4B, ARIH1, ARL5A, ARTN, ASAP1, ASCC3, ASH1L, ASPH, ASPM, ATG5, ATP1B3, ATXN2, BACH2, BBX, BCAT1, BCL7A, BLTP2, BLVRB, BRD10,
BRINP3, BTBD7, BUB1, CALN1, CALU, CAMK2G, CAMKMT, CAMSAP2, CAMTA1, CAPN2, CAPZB, CARD11, CBL, CC2D1A, CCAR1, CDC42BPA, CDC45, CDK19, CDK8, CDR2, CEP128, CEP152, CEP170, CEP295, CERT1,
CFAP161, CHAF1A, CHCHD3, CHD1L, CHD6, CLASP2, CLCN6, CLEC16A, CLSPN, CMC4, CMIP, CNOT2, CNOT6L, CNTNAP2, COG5, COMT, COP1, COPB1, CPQ, CREB3L2, CRKL, CTBP2, CTDSPL2, CTNNAL1, CUL2,
CYB5D2, CYRIB, DAPK1, DCAF10, DCUN1D5, DEAF1, DENND1A, DENND4A, DENND5A, DHRS7B, DHX29, DLG1, DMXL2, DNA2, DNAI4, DNAJB14, DNAJC11, DOCK2, DOCK8, DOCK9, DPP8, DRC8, DSCAM, DYNC2I1, DYNLL1,
DYRK1A, EAPP, EGF, EGLN1, EIF2AK1, EIF4E, EIF4ENIF1, EIF4G3, ELF2, ELL2, ELP4, EPC1, ERC1, ERCC1, FAF1, FAM117A, FAM222B, FBXL17, FBXO11, FBXO34, FBXO42, FBXW11, FER, FHIT, FKBP11,
FOXO3, FOXP1, FOXRED1, FRYL, FXYD5, GATAD2B, GMPS, GOLGA2, GOLPH3L, GPATCH8, GPC5, GPD2, GRM8, GSE1, GSK3B, HBA1, HDAC1, HECTD4, HIBCH, HLTF, HMBOX1, HNRNPM, IARS1, IDE, IFRD1,
IGF2BP2, IGF2BP3, IL16, IL6ST, IMMP2L, INO80D, INVS, IQGAP1, IRF2, ISYNA1, ITGA5, ITPRID2, KANK2, KANSL1, KAT6A, KATNIP, KCNQ5, KDM2A, KDM4C, KDM6A, KHDC4, KIAA0232, KIAA1958, KIF13B, KIF1B,
KIF2A, KIFAP3, KLHL20, KMT2D, KNL1, KRT18, LASP1, LDAH, LETM1, LETMD1, LIMA1, LIMK1, LIMS1, LIN52, LMBR1L, LONP1, LRBA, LRCH3, LSM8, LYN, LZIC, MAGT1, MAML2, MAP2K5, MAP4,
MAP4K3, MAPK1, MAPRE3, MARCHF1, MARCHF3, MARCHF7, MARK3, MAST2, MBD5, MBNL2, MBOAT1, MCF2L2, MCPH1, MCU, MED13, MED13L, METAP1, METTL16, MFSD11, MICAL2, MICU1, MINDY2, MKLN1, MOB1B, MOSMO,
MTF2, MTRFR, MYCBP2, MYO18B, MYO9B, N4BP1, N4BP2L2, NAA25, NAF1, NBEAL1, NCAM2, NCOA1, NEK7, NF1, NFATC2, NGLY1, NIPBL, NKTR, NLRP1, NOL4L, NR3C1, OGA, OLA1, OSBPL5, P2RX1,
P4HA1, PACS1, PAN3, PCED1B, PCGF5, PCMT1, PDIA3, PDPK1, PDS5B, PEX14, PFKFB4, PFKP, PHACTR2, PHC3, PHF21A, PHLPP1, PHTF2, PI4KA, PIAS1, PIP4K2A, PKM, PKN2, PLEKHA2, POLK, POM121,
POU6F2, PPIL2, PPIL4, PPM1E, PPP1R12A, PPP1R12B, PPP1R13L, PPP2R1B, PPP3CA, PPT1, PRKACB, PRKAR2A, PRKCA, PRKCI, PRMT3, PRPF38B, PRPSAP2, PRRC2B, PSMD14, PSME3IP1, PSPC1, PTPN12, PTPN7, PTPN9, PTPRJ,
PUM1, QRICH1, QSER1, RAB10, RAB40C, RAD18, RAD23B, RAI14, RAPGEF2, RASA2, RASSF3, RBM39, RBM5, RCOR1, RERE, RFX1, RHOT1, RMND5A, RNF138, RNF4, RORA, RPL23, RPL3, RPL37A, RPL5,
RPS6KA3, RPS6KC1, RTN3, SAMD8, SART1, SBNO1, SCARB1, SCFD2, SCG3, SCMH1, SCN9A, SDHB, SEC22C, SEC23A, SEC24A, SEC24D, SEL1L3, SEMA3A, SETD2, SFXN1, SFXN5, SH3GL1, SIK3, SIPA1L1, SLC25A21,
SLC25A37, SLC2A1, SLC2A13, SLC37A3, SLC9A1, SLCO2B1, SMAD2, SMARCC1, SMC6, SMG6, SND1, SNRNP200, SNRNP40, SNX25, SNX6, SNX8, SNX9, SORBS1, SORT1, SOS1, SOX6, SP3, SPAG9, SPATS2, SREBF2,
SRPK2, SRSF10, ST8SIA6, STIM1, STK24, STK40, STRIP2, SUMO1, TALDO1, TANC2, TAOK3, TAX1BP1, TBCK, TCF3, TCF7L2, TET1, TFPI, THOC1, THRB, TLN1, TMEM108, TMEM117, TMEM120B, TMEM245, TMEM263,
TMEM41B, TMEM44, TMOD3, TNIK, TNNT1, TOM1L2, TOP1, TOP2B, TOP6BL, TOPBP1, TP63, TRNT1, TTC28, TUBB6, TUSC3, TUT4, TYW1B, UBA3, UBE2I, UBE2K, UBE2L3, UBE2N, UBE2Q2, UBE2R2, UBR4,
UFD1, UGGT2, UQCC1, USP14, USP33, USP34, USP40, USP48, USP53, UVRAG, VDAC2, VPS13D, VPS54, VWA8, WAPL, WDFY2, WDR20, WDR47, WDR62, WDR82, WNK1, WNT5B, XIAP, XPO1, YES1,
YTHDF3, YWHAQ, YWHAZ, ZBTB43, ZC3H7A, ZDHHC17, ZER1, ZFAND3, ZFAND6, ZFC3H1, ZFPM2, ZKSCAN1, ZMIZ1, ZMYND8, ZNF121, ZNF143, ZNF235, ZNF24, ZNF280B, ZNF586, ZNF652, ZNF804B, ZYG11A

Down-regulated or lower (500):
SLC2A3, PIEZO1, GNB1, ACSL4, RUNX1, NMNAT3, TBL1XR1, CCNI, RARS1, NASP, RO60, ARHGAP18, RBL1, NUP205, DDX52, SLC25A2, ZNF721, XRCC4, WASHC5, DST, SSR1, WASL, RPL10A, UGP2, VPS13A,
KLHL23, MED12, ARMC8, IGF2R, GDNF, WRN, TPST2, CAPN1, CEP350, RHOH, WDR12, BMP2K, IDI1, UBE2E3, SUZ12, PRKD3, NEDD4, P4HB, GALM, RPS19, ACSM3, PRRC2A, SSBP3, MARCHF6, SQLE,
NUDT3, UBR5, DGCR2, TNFAIP8, CCDC47, ZNF292, MED15, ACTR3, TMEM181, PTBP3, BLM, RPS14, PDIA6, TRMU, CPED1, NUCKS1, HERC2, PIK3CB, AIG1, ANAPC5, DENND4B, UPF2, VPS29, RHOBTB3, UBE4B,
SIN3A, RBM6, ENOX2, PLCL1, DNAJC9, HCFC1, COTL1, RPL15, AFF4, XYLB, TRPM7, PCM1, TIMP1, MKNK2, PXDN, FOXRED2, NVL, ADGRV1, TPI1, TMBIM6, TIMM17A, CD63, MTHFD1L, RPS20, TMEM209,
STAT5A, RPS3, DCAF7, FLAD1, ABCC5, ZDHHC14, GALNT1, AP2M1, SON, TBC1D14, MAPKAP1, TAF1, ANP32B, RB1CC1, HSPA8, PDCD11, RBBP4, MTR, CANX, MRPS25, LRP6, GFOD1, STRN3, ARL15, CNOT10,
MIB1, NUP155, MIA3, TGFBR3, TTLL10, MLEC, VPS35L, DHX30, FXN, RRP15, STXBP5, SEL1L, TRPS1, SETD5, MDN1, KHSRP, SERINC3, ROCK2, TUBB, GDA, TAF3, GALNT11, NUP214, TMCC1, FDFT1,
CLTA, URB1, RAP1B, FDPS, TPX2, PPP2R5C, TACC1, UQCRH, H3-3B, ITGB1, FRS2, ZNF611, HMGXB4, OCIAD1, SREK1, TUG1, KTN1, PTTG1IP, AP2B1, MUSK, MTCH2, NFE2L2, RBM20, DDX6, JARID2,
MDM2, FANCD2, RPS15, DNAAF5, ARPC1B, VTA1, TBC1D22A, DNAH14, TFF1, TOP3A, DHX9, NR6A1, MRPL13, RHOA, SDF4, DDHD1, CPPED1, GSTK1, NUP107, HSPA5, BICRAL, UBE2Z, CSDE1, PNISR, NCOA3,
PHACTR4, SEC11A, HNRNPF, PRPF40A, HERC1, CLINT1, HAUS6, ECPAS, QARS1, SRP54, SLC38A1, PPP6R2, ENPP3, AHCYL2, ANK3, APPBP2, ARFIP1, TEC, TMEM135, HSP90AA1, SAFB, MGAT5, IL10RB, CDKAL1, MAP3K4,
TLK2, CMTM4, EPS15, NRDC, DDOST, HDAC8, XRCC2, ST7L, KCTD11, R3HDM2, HLA-E, XRCC5, STAT5B, HMGA1, GPAT4, UBB, FLNA, CPSF3, VWDE, TMEM131L, ZNF276, ANO10, TNPO3, ZZZ3, RPS6,
COPA, FNDC3B, GART, CCDC91, UBTF, RPL22, TRIM37, PAPSS1, NDUFAF6, HNRNPD, KYAT3, G3BP2, CDK13, SPG11, RPLP1, DNMT3B, ZRANB3, ATG10, NDFIP1, CENPP, FARS2, FARSA, SLC16A1, HIVEP1, AGPAT5,
VIM, ZBTB11, PPP4R3B, SEMA4B, COG8, RAB3GAP1, NSD1, RAD23A, STT3A, POLA2, SPPL2A, HBG2, TRAK1, VPS13C, CAVIN1, GAPDH, TCP1, ZNF785, RDX, CCSER2, RBM10, PABPC1, INO80, UBR3, FAF2,
KDM3B, PPP1R9B, NT5DC1, NAP1L1, AGAP3, SLC39A11, SPIDR, ENO1, FAM171A1, SFTPA2, MTREX, EPC2, MOB3B, GPCPD1, KLHL8, TAF4B, CELF2, SH3D19, SMC1A, PARN, CKB, KRIT1, TPP2, HBG1, POU2F1,
NMU, DCHS2, ACACA, NEDD4L, CTSC, PAAF1, VCL, B2M, AP3D1, PSMB2, SPIRE1, EIF5B, PBK, XPO7, ZNF518A, FANCA, SRRM2, KRR1, PARD3B, SCLT1, KNTC1, CRPPA, CFH, ACTN4, NIPSNAP2,
CDC14A, IMMT, VKORC1L1, YIPF4, TASOR2, PDIA5, PDE7A, CUTA, PRKCB, UCHL5, MYB, PSME4, PABPC4, DLK1, HSP90B1, ANKRD28, CALR, RPS5, PRKDC, AHCYL1, FAM13A, SGMS1, HMG20A, APTX, DIAPH1,
SEPTIN9, TENT2, TRAPPC12, SMC4, SF3A3, HIP1, PHYKPL, RPS16, SUPT3H, KARS1, ELOVL6, GFPT1, RPL7A, SNTB2, LARP4, OSBPL3, EFTUD2, RC3H2, KNOP1, JAK1, DARS1, AKAP11, GLO1, REV3L, STAT3,
TPR, SMAP2, RNASET2, UBA6, CCT3, WWOX, NLN, DDX10, STIP1, TNPO1, ZNF318, FBXO28, RFC2, RPLP2, TYW1, PDIA4, SRP72, GPN2, SCD, LAPTM5, EXOC1, RTN4, SUN1, CD55, CCDC88A,
ARHGAP11B, NFATC3, BLTP3A, AKAP8, KDM5A, PLIN4, PITPNA, HELZ, FAU, STIL, ANTXR2, RBM28, RPS23, ATF5, EPRS1, CAPRIN1, GLMN, OSBPL8, PHF14, FANCC, HSDL2, YWHAB, BSG, VMP1, SMYD3,
HSPA9, SLC7A11, HMGCR, KPNB1, FOXK2, BAZ2B, EIF3K, CTNNA1, DPP7, PTH2R, MRPS18B, EVL, NCOR2, TP53BP2, NUP210, WTAP, EIF2B3, GPHN, LTAP1, CELF1, GUSB, RBM19, EIF2S2, AGPAT3, CAP1,
NCOR1, RPS18, MPHOSPH9, NOL9, TSEN15, LPCAT3, SRBD1, PRKCSH, HECTD1, CHD1, CUL3, PPA1, TRIM27, RAB1A, CHST11, ST3GAL2, CSMD1, GATA1, NAE1, MBOAT7, MAN1A1, RPL14, YARS1, FLT1, JMJD1C

Gene set: K562 PELITINIB 10NM 24H
